Organism: Homo sapiens
Source: CM4AI KOLF21J CRISPRi Gene Perturbation Atlas, Harmonizome

Up-regulated genes (212):
CFAP100, EBLN2, OR2A42, KLHL31, CAPS, HAPSTR2, SHC4, SIN3B, SLC60A1, PNLIPRP1, ZNF792, ERFE, ARL13A, EVI2A, YAF2, CALY, CAMP, MCAM, DNAJC28, UCP3, ZNF2, FCRLB, CYP4V2, TP73, INPP5E,
NLRP6, RBM44, MSH4, OTUD6B, HCN4, SPRR2F, DDIT4L, ADAMTS9, IGIP, MB, BTBD19, HAPLN4, FAM153A, PADI3, OR56B2, CHRNA9, LETM2, PLET1, DKKL1, NLRC4, IER5L, GSTM2, KCTD4, KCNIP2, NPY,
H2BC8, KCNRG, ECT2L, ELF3, RSPH1, SMIM26, LAIR1, RSPH9, ADGRD1, ACOT2, INKA1, PIGZ, FOS, CTRL, ATAD3C, RANBP3L, SNX32, LGALS3, TNFRSF13B, PCDHA13, ADAMTS4, RC3H1, TUFT1, ALAS2, LRRC63,
C2orf15, ARHGEF37, CACNG4, GABPB2, FPGT, CRB1, RPL28, SLC9B1, FAM178B, C6orf47, ACKR2, RFX8, H4C16, OR2A12, OR2AT4, ZNF584, ZNF324, PTRHD1, STX1A, IDO2, FAM3D, UPK1A, TGM4, PCDHB16, PRSS35,
FAM107A, SLC22A14, MANSC1, CARD14, SBSPON, SLC9A9, KRTAP5-11, GRSF1, IQCE, EXD1, NEIL1, SIX1, BTNL8, MYH7B, COL8A2, HELZ2, RARA, HARBI1, FREY1, DNAH5, HS3ST1, MAPK8IP1, SNCA, GPR139, CDKN2D,
C7orf78, FUS, FRMD1, EFCAB11, ARHGAP15, PGM2L1, DUOX1, LSMEM2, SEMA3B, ZPLD1, CMTM1, ATAD3B, TCEA3, CBY3, SHISA8, DPYS, ZSCAN31, BCAS1, ZNF77, POU5F1, LNP1, ABCC6, S1PR1, GLIPR1, SEMA4F,
GBX2, IP6K3, HYPK, PDYN, LOC124903372, DSPP, TBX20, CFAP126, MAP1LC3C, CHL1, PLA2G10, SERPINE1, AVPR1A, FAM3B, PCSK7, IL1A, UBA2, AGAP9, RPL26L1, MRPS23, APOM, ZNF860, BTLA, MMP21, DUSP2,
UNC13D, GREB1L, ZNF793, MRPS9, ATF7IP, STAB2, SLC25A41, GOLGA6L4, TMT1B, TBC1D10A, LRRC75A, HMGA1, BPNT1, CCDC73, SPINK9, S1PR5, SCN3B, AADACL3, ACTR3C, GNA15, OSBPL7, ISL1, TBC1D20, PLCD4, CFHR3,
C2orf72, HSD17B1, SLC7A14, MT1A, HTR1F, USP35, MYL5, ASCL2, TEDDM1, PLAGL1, MYO3B, IQUB

Silenced gene: PDCD7
